PRKAR1A
Homo sapiens, CM4AI KOLF21J CRISPRi Gene Perturbation Atlas, Harmonizome

Up-regulated genes (222):
CHRNA1, CDCP2, ZFAND1, OTUD5, CRHBP, TMIGD2, CEACAM20, ALPK2, CCL3L3, KCNH7, SKOR2, GALP, LRRC25, ACVRL1, NDUFB1, COX7A2L, CFHR3, TEX26, C12orf42, MILR1, HNF1B, EPB41L4A, PI4KA, TMEM167A, C5AR2,
B4GALNT2, GAD2, TBX20, AREG, BPIFB2, PCDHA1, SCRT2, TCF23, NDRG1, TCP11, PRB3, TMEM86B, MYH15, EIF2S3B, NMUR2, ASB4, CCDC83, SDR9C7, BRCA2, TRARG1, STAM, RTN4RL1, AZIN1, RGS8, HCRT,
LMAN1L, CCNC, ICAM5, DMP1, CYP4B1, RS1, AQP5, RGL4, MMP21, PAX7, DERPC, GPR85, DRC5, GLRB, NEXN, TGFBR3L, TTC16, LYZL4, SLC22A8, RANBP6, OXER1, KMT5A, SAMD7, PROX2, ZCCHC12,
H1-3, PTCRA, GPR52, PEAR1, NXPE1, CCN2, ZNF705A, ANKRD34A, JAML, TEP1, MAB21L3, ANP32E, ACSM5, RASL11A, TRPM5, LRRC74A, MAGED4B, PRDM12, KCNK3, CRB1, SLC1A7, TMEM184B, TRPV6, ICA1L, CHAD,
CASQ1, INHBB, RIOX2, KIAA0753, CKMT2, CHI3L2, CRTAM, NFILZ, LMNTD2, CSH1, CARD16, OR1R1, RHCG, SAAL1, TMEM176B, LAMP3, OR2L2, CEACAM21, HES7, CD8B, PSMG1, DCAF13, WDR48, KIF19, CDC5L,
ASCC2, BORCS7, CDCA8, CNTF, QRICH2, TLE2, FCRL5, TP53AIP1, CTSS, ANKRD30B, GATA2, RGCC, DUSP29, CCL5, WDR87, CACNG1, CNPY2, TMPRSS11F, FNDC1, LIMS3, ASPG, SPATA32, TRPM1, PDHB, NT5DC4,
ANGPTL8, CEP295NL, KCNV1, PITX3, NGF, NPPB, TNS4, ADH1B, HNF1A, LOC112694756, ALLC, TIPE2, ICAM2, UGT2A1, FBXL7, OR2T8, C19orf18, CNGB1, AKR7A3, NGB, TCERG1, MS4A12, NFATC4, CLASP1, PARP1,
GMCL2, ANKH, TMEM127, CAPNS1, TMC2, PATE4, LY6L, HDDC2, KRT222, TLR10, CDX2, GALNT11, PGR, CYP1A1, NXNL1, TDRD6, MYF6, LVRN, TREML2, DDX53, SHC4, UBQLN3, TAF7, SLC22A10, ART1,
SLC2A9, TSPAN1, KLHL17, CPNE3, SPACA3, PSCA, OR2L3, BNC1, CUZD1, PAX3, S100A1, PAPOLB, CLDN9, TMEM176A, TMEM132B, POU3F2, RERGL, NLRP3, ARL5C, NOXO1, SLC22A25, PLIN1
